CPC006 NCIH596 6H-bx-795-10.0
Homo sapiens, Enrichr library LINCS L1000 Chem Pert

Set type: genes differentially expressed after treatment with a drug or compound
Resource: https://clue.io/

Up-regulated or higher (62):
- ZNF329 (zinc finger protein 329)
- ZNF287 (zinc finger protein 287)
- CREB3L1 (cAMP responsive element binding protein 3 like 1)
- CRBN (cereblon)
- CAPZA2 (capping actin protein of muscle Z-line subunit alpha 2)
- NR0B2 (nuclear receptor subfamily 0 group B member 2)
- CFH (complement factor H)
- ABI2 (abl interactor 2)
- ADA (adenosine deaminase)
- BARX1 (BARX homeobox 1)
- NQO2 (N-ribosyldihydronicotinamide:quinone dehydrogenase 2)
- AK2 (adenylate kinase 2)
- IL17RC (interleukin 17 receptor C)
- DUT (deoxyuridine triphosphatase)
- SOX11 (SRY-box transcription factor 11)
- ART1 (ADP-ribosyltransferase 1)
- NOSIP (nitric oxide synthase interacting protein)
- LBR (lamin B receptor)
- ARID5B (AT-rich interaction domain 5B)
- HLTF (helicase like transcription factor)
- IDUA (alpha-L-iduronidase)
- EPHA3 (EPH receptor A3)
- CARMIL1 (capping protein regulator and myosin 1 linker 1)
- NPC1 (NPC intracellular cholesterol transporter 1)
- INVS (inversin)
- KCNJ12 (potassium inwardly rectifying channel subfamily J member 12)
- NOX4 (NADPH oxidase 4)
- LPGAT1 (lysophosphatidylglycerol acyltransferase 1)
- PRPF4 (pre-mRNA splicing tri-snRNP complex factor PRPF4)
- COMT (catechol-O-methyltransferase)
- APBA1 (amyloid beta precursor protein binding family A member 1)
- MPC2 (mitochondrial pyruvate carrier 2)
- KCNMA1 (potassium calcium-activated channel subfamily M alpha 1)
- FKBP4 (FKBP prolyl isomerase 4)
- ATP6V0A2 (ATPase H+ transporting V0 subunit a2)
- KAZALD1 (Kazal type serine peptidase inhibitor domain 1)
- RBMX (RNA binding motif protein X-linked)
- GRTP1 (growth hormone regulated TBC protein 1)
- ATF4 (activating transcription factor 4)
- RNF34 (ring finger protein 34)
- GULP1 (GULP PTB domain containing engulfment adaptor 1)
- HEBP1 (heme binding protein 1)
- ATG9A (autophagy related 9A)
- UTP25 (UTP25 small subunit processome component)
- CCDC22 (CCC complex scaffolding subunit CCDC22)
- NXT1 (nuclear transport factor 2 like export factor 1)
- ECEL1 (endothelin converting enzyme like 1)
- CDK10 (cyclin dependent kinase 10)
- NR0B1 (nuclear receptor subfamily 0 group B member 1)
- CLINT1 (clathrin interactor 1)
- TADA3 (transcriptional adaptor 3)
- GLO1 (glyoxalase I)
- G6PC2 (glucose-6-phosphatase catalytic subunit 2)
- AGL (amylo-alpha-1,6-glucosidase and 4-alpha-glucanotransferase)
- CCHCR1 (coiled-coil alpha-helical rod protein 1)
- NUDT7 (nudix hydrolase 7)
- HNRNPH2 (heterogeneous nuclear ribonucleoprotein H2)
- ELAVL1 (ELAV like RNA binding protein 1)
- AP1M2 (adaptor related protein complex 1 subunit mu 2)
- C6orf62 (chromosome 6 open reading frame 62)
- SLC35A1 (solute carrier family 35 member A1)
- PHKB (phosphorylase kinase regulatory subunit beta)

Down-regulated or lower (80):
- KLHL22 (kelch like family member 22)
- IL1B (interleukin 1 beta)
- KSR1 (kinase suppressor of ras 1)
- GOLGB1 (golgin B1)
- CD58 (CD58 molecule)
- RPAP1 (RNA polymerase II associated protein 1)
- CLEC7A (C-type lectin domain containing 7A)
- CNOT8 (CCR4-NOT transcription complex subunit 8)
- ZWINT (ZW10 interacting kinetochore protein)
- CLCN7 (Cl-/H+ antiporter 7)
- BCAR3 (BCAR3 adaptor protein, NSP family member)
- DDX27 (DEAD-box helicase 27)
- AKR1C1 (aldo-keto reductase family 1 member C1)
- KIAA0509
- GATA3 (GATA binding protein 3)
- ZSWIM1 (zinc finger SWIM-type containing 1)
- ARID1A (AT-rich interaction domain 1A)
- CTTN (cortactin)
- PPP1R17 (protein phosphatase 1 regulatory subunit 17)
- CEP170 (centrosomal protein 170)
- KAT7 (lysine acetyltransferase 7)
- PRR15L (proline rich 15 like)
- IL22RA1 (interleukin 22 receptor subunit alpha 1)
- ZSCAN5A (zinc finger and SCAN domain containing 5A)
- ZNF783 (zinc finger protein 783)
- ACOT7 (acyl-CoA thioesterase 7)
- ACAA1 (acetyl-CoA acyltransferase 1)
- COL4A1 (collagen type IV alpha 1 chain)
- AOAH (acyloxyacyl hydrolase)
- CRB1 (crumbs cell polarity complex component 1)
- AASS (aminoadipate-semialdehyde synthase)
- ABCC8 (ATP binding cassette subfamily C member 8)
- ADAMTS8 (ADAM metallopeptidase with thrombospondin type 1 motif 8)
- BCL7A (BAF chromatin remodeling complex subunit BCL7A)
- AKT1 (AKT serine/threonine kinase 1)
- HSPH1 (heat shock protein family H (Hsp110) member 1)
- ASS1 (argininosuccinate synthase 1)
- KHDRBS3 (KH RNA binding domain containing, signal transduction associated 3)
- AP3S2 (adaptor related protein complex 3 subunit sigma 2)
- GUCY1A2 (guanylate cyclase 1 soluble subunit alpha 2)
- DNAJC6 (DnaJ heat shock protein family (Hsp40) member C6)
- LINC00652 (long independently transcribed non-coding RNA 652)
- ABCC6 (ATP binding cassette subfamily C member 6)
- TEX41 (testis expressed 41)
- APBB2 (amyloid beta precursor protein binding family B member 2)
- ATP5MG (ATP synthase membrane subunit g)
- GJD2 (gap junction protein delta 2)
- RAB27A (RAB27A, member RAS oncogene family)
- AMIGO2 (adhesion molecule with Ig like domain 2)
- CD164 (CD164 molecule)
- UBE3C (ubiquitin protein ligase E3C)
- GRM4 (glutamate metabotropic receptor 4)
- ZNHIT6 (zinc finger HIT-type containing 6)
- NPAS2 (neuronal PAS domain protein 2)
- CHD8 (chromodomain helicase DNA binding protein 8)
- ELSPBP1 (epididymal sperm binding protein 1)
- DGCR6L (DiGeorge syndrome critical region gene 6 like)
- COL4A3 (collagen type IV alpha 3 chain)
- TNFRSF21 (TNF receptor superfamily member 21)
- ZNHIT2 (zinc finger HIT-type containing 2)
- MELK (maternal embryonic leucine zipper kinase)
- CDX1 (caudal type homeobox 1)
- NPM1 (nucleophosmin 1)
- ASMT (acetylserotonin O-methyltransferase)
- PRY (PTPN13 like Y-linked)
- PRDM16 (PR/SET domain 16)
- ABCD3 (ATP binding cassette subfamily D member 3)
- EIF5A (eukaryotic translation initiation factor 5A)
- ZWILCH (zwilch kinetochore protein)
- TAF6 (TATA-box binding protein associated factor 6)
- AURKA (aurora kinase A)
- CASP10 (caspase 10)
- CDKN2D (cyclin dependent kinase inhibitor 2D)
- ATG13 (autophagy related 13)
- EIF3M (eukaryotic translation initiation factor 3 subunit M)
- RADX (RPA1 related single stranded DNA binding protein, X-linked)
- DPYSL4 (dihydropyrimidinase like 4)
- IFNA2 (interferon alpha 2)
- ZNF79 (zinc finger protein 79)
- ACOX1 (acyl-CoA oxidase 1)
